Gene list: CPC014 VCAP 6H-mls-0435541.0001-10.0
Species: Homo sapiens
Database: Enrichr library LINCS L1000 Chem Pert
Set type: genes differentially expressed after treatment with a drug or compound
Resource: https://clue.io/

Up-regulated or higher (38):
ABR ACTN2 ADCY9 AK2 ALG8 ALMS1 APOC4 ASRGL1 ATP2A3 ATP2B1 BUB1 C2CD5 C5 CCL25 CDC14B CNTN1 COCH COL8A2 CSF2RA ENPP1 ENSA GADD45A GFAP GID8 H2BC8
ITGA7 JUN MCOLN1 MNAT1 NOTCH1 NQO2 PLXDC1 POU3F2 RBM15B RFX1 RPA2 SGF29 TPM1

Down-regulated or lower (10):
- ADAMTS2 (ADAM metallopeptidase with thrombospondin type 1 motif 2)
- ARL3 (ARF like GTPase 3)
- ATP6V0E1 (ATPase H+ transporting V0 subunit e1)
- EID1 (EP300 interacting inhibitor of differentiation 1)
- EML3 (EMAP like 3)
- FZD7 (frizzled class receptor 7)
- GZMB (granzyme B)
- MELK (maternal embryonic leucine zipper kinase)
- NOP14-AS1 (NOP14 antisense RNA 1)
- VPS26C (VPS26 endosomal protein sorting factor C)
